Organism: Homo sapiens
Source: Enrichr library LINCS L1000 CRISPR KO Consensus Sigs
Set type: genes differentially expressed after knockdown, knockout, mutation or overexpression of the named gene
Resource: https://maayanlab.cloud/sigcom-lincs/#/Download

Up-regulated or higher (244):
ADGRF5, RBM34, IGF1R, DLC1, MYO1B, RNF167, IL17RB, GADD45A, SMS, ELF5, FN1, GMDS, DIO1, MMP11, NGRN, NKG7, ADAM8, CCN1, OSBPL10, MT1F, STXBP2, LAMB1, TGFBR3, SAT1, RXYLT1,
QPRT, AREG, EPCAM, NFATC3, CCL5, FCER1G, BCL2A1, DMTF1, SPOCK1, HSPA1A, MPDZ, KRT5, TMEM176B, FABP1, SUGCT, KMO, POSTN, TFF3, CAPN2, TMEM176A, MCAM, MT2A, GCH1, CTSV, DAB2,
SERPINA1, CTSK, SERPINB2, NR2F2, GZMK, JAG1, LIMS1, ABAT, FNDC3B, MT1HL1, ACTA2, CALD1, GEM, SCUBE2, C3AR1, KRT14, PTCH1, CDH1, OGDHL, PLA1A, CD8A, SPRED2, CCN2, GNLY, RIN2,
ABHD2, HIP1R, GZMH, POLR1D, AMACR, NT5E, PXN, CST7, SRC, PLS3, BASP1, HSPB1, IGFBP5, INHBA, GRAMD2B, HGD, SMURF2, DDAH1, RAMP1, GABRP, SERPINF1, OASL, MICAL1, NAT1, TPD52,
IFI27, MICAL2, COL5A1, APOD, NAV2, RGS4, PLIN2, NFAT5, RHOB, ABCG1, TOX3, ASPN, ARL4A, OSBPL8, MTUS1, C2, PLA2G7, PLXNA1, SMPDL3A, MGP, AMIGO2, HSD11B2, ARAP2, HACD2, PCK1,
CCL18, CCL21, TGIF1, MERTK, WASHC4, HNMT, SURF1, TUBB2A, IRS1, MT1E, PALMD, GNG12, HTR2B, SYNE1, LAMC2, ZNF638, DSP, APOM, KLRK1, CEACAM1, GSTO1, HS2ST1, FERMT1, COL3A1, LONP2,
CAPN3, CD248, CSRP1, PLAU, RGS16, PLOD2, LOXL1, STC1, MT1H, SCGB2A2, MYRIP, HSPB8, MFAP3L, MMP12, ADGRG6, EVI5, ABCA1, CDSN, FRZB, XPO7, CREB3L2, BPHL, COL5A2, EIF3E, DYSF,
EFHD1, SLC31A2, SLC20A1, TSPAN7, EFNA1, NSMF, DIPK1A, FGL1, DKK1, CYP26B1, AEBP1, BAMBI, HOPX, PBLD, MAF, CCL4, MT1G, KLF2, FOLR2, IL32, PROM1, DNMBP, CALML4, MARCKS, WFDC1,
SIK1, SNAI2, HTATIP2, ALDH7A1, DMBT1, FAXDC2, SLC27A2, SLCO2B1, BCHE, DNAAF1, HSPA2, MCOLN1, PTK2, CDKN2A, VDR, MYH11, ASXL2, MAFB, AQP9, S100A2, PFN2, LSM5, BTG1, AQP3, GPR137B,
MT1X, KRT17, CXCL14, SH2D2A, CCL19, RALB, SLC26A2, GZMA, NFIB, SLC39A8, TOM1L1, SLA, SKAP1, CCL13, BGN, AKAP9, SLC16A1, NCALD, ACSL5

Down-regulated or lower (247):
AUTS2, HADH, LOX, GLIPR1, FOXM1, SRSF5, NELL2, LSP1, TRAM1, RPS4Y1, GAP43, RAD51AP1, FOXF2, FLRT3, TRIM36, NPTX2, PDZD2, EHD3, ITGB3, GPM6A, SRPX2, ACTC1, BCAM, TNNC1, DHRS2,
LYPD1, RETREG1, DUOX2, CMTM6, RAD23B, MAGEA4, FEZ1, MNDA, CYP4B1, HMGCS1, COPS7A, MMP2, NTS, SORL1, DHRS3, AP1S1, CLCA4, GFRA1, FKBP4, IFT57, PEA15, KCNK3, NEK2, CLGN, ANXA3,
CXCL8, BIRC5, CHI3L1, LEPR, MCUB, TKT, BST2, FBXO21, SCG5, COQ2, CLIC5, TENM1, ORC1, XYLT1, PDIA3, KRT7, HHEX, DOK5, IGFBP6, ELP5, SOX11, KIF23, FABP7, CYB5A, EXT1,
OLFML2A, DMAC2L, SPRR3, HILPDA, DHCR24, POLR2I, MEOX2, PITX1, KIF20A, LAT2, NRN1, FABP6, RNF41, CHAC1, BAX, HMBS, EIF1AY, MAL, BMP4, CAPNS1, CDS1, NLGN4X, SSPN, NLRP2, ARMCX2,
TAF15, ITGAE, PRDX2, GSTT1, GPC4, CLU, CHGB, SLC7A11, MSL1, UBE2E1, CPB1, SERPINB9, CDCA3, SPRY2, PRMT1, GATM, AICDA, FOLR1, PAK1, CD1E, PTP4A2, ATP1A2, DDOST, FLOT2, DZIP1,
MMP3, CCNB2, DLST, PLEKHO1, AURKB, PLBD1, ERLIN2, MAGI2, BMP7, PRKAR2B, DLGAP5, TRMT5, SNRPB, TACC1, STRAP, MRTO4, IFITM3, MRPS28, SOX17, PLP1, SPC25, SUB1, DNTT, RAB11FIP1, ASPM,
LAMA4, DCAF10, OIP5, APLP1, SPON1, FBXO11, CD40, BHLHE41, CPVL, HACD1, CDC42, KRT19, EPB41L1, ANOS1, MYBL2, RFC2, AUNIP, ENPP2, BMP2, GALNT12, KAZN, ALDH3B2, NCAPH, LIMCH1, CYB5R2,
SLPI, NMU, EIF5A, E2F8, NOVA1, GSPT2, IFRD2, FUT8, TMEM165, PXDN, SV2A, MRPS12, RTN2, HYOU1, ARNT2, TFRC, PPP2R1A, UQCRFS1, ASNS, CRABP2, PGD, KRT13, GALNT7, IFI16, CA2,
SSBP2, CEMIP, PLAC8, APMAP, EGR2, MYO5C, SHOX2, P3H2, LMNB1, MAGOHB, TPM4, CDR2L, CFH, FCER1A, HIRA, MBOAT7, HEBP2, TAGLN2, FSD1, RYR1, CEBPG, AKR1B10, MLF1, GPC3, MB,
TM6SF1, FHL1, NREP, NEFH, CASP2, QKI, PVALB, ASH2L, ADO, EMP1, MSLN, FIS1, STMN2, PTN, ANP32A, LCN2, ATP9A, PBX1, FGL2, ALDH3A1, BEX4, CDH6

Set: CNKSR2
